# Talazoparib

Organism: Homo sapiens
Source: Enrichr library Proteomics Drug Atlas 2023
Set type: proteins whose abundance changes after treatment with a compound
Resource: https://www.nature.com/articles/s41587-022-01539-0

Up-regulated or higher (148):
SEPTIN5, SAT2, CDKN1A, KIF18B, KSR2, APOBEC3C, SIVA1, IKBIP, PARP3, AMOTL1, PCLAF, MYLK, BLM, RACGAP1, SHCBP1, TNFSF9, CDCA3, CCNA2, SYN2, NLRP1, SEMA3F, BLZF1, EPS8L2, DONSON, TACC3,
RRM2, ARHGAP19, SLC39A3, GDF15, CCNE2, GTSE1, RINL, AMOT, REEP1, GMNN, FDXR, ARG2, TP73, CES2, PHLDA3, SLC35A5, MMP14, BAX, CENPP, NR1D2, KMT2B, ATAD2, POLH, RIBC2, SGO1,
AURKA, ITGA7, RAD54L, RRM2B, TNFRSF10B, CEP85L, PLCL2, DDB2, TOP2A, PRC1, TP53I3, CCNA1, SLBP, INCENP, DBF4, CHAF1B, NR4A2, RNF146, CLSPN, SDC1, NUSAP1, FAS, CENPF, KDM4B, DUSP14,
HAPLN3, LZTS1, KIF20B, KIF2C, PGPEP1, TPX2, TNKS2, KIF22, RAET1G, CDC7, RAD51, KIF18A, LAMA3, DENND5A, ADAMTS7, AMOTL2, APEX2, ADGRG1, RAD51AP1, KIF11, TTYH3, TROAP, TK1, TP53, SASS6,
SHFL, FOXM1, SLC41A1, DGKA, MYBL1, SGO2, CKAP2, CCNE1, MDM2, AKAP6, STK17A, PRODH, LMOD1, MYBL2, E2F7, CKAP2L, PIMREG, CDCA5, ASF1B, CCNB1, TNKS, AURKB, TINAGL1, CDCA8, KIFC1,
ANLN, SH3BP5, NGFR, PALB2, MAP3K12, TACSTD2, TLR3, NET1, SLC26A11, CASC3, E2F8, PPM1D, NECTIN1, ZMAT3, TIGAR, SKP2, ELL2, SFN, GALNT5, PTPRU, SERPINB5, B4GAT1, SMTN

Down-regulated or lower (141):
- ABCB4 (ATP binding cassette subfamily B member 4)
- ACTN4 (actinin alpha 4)
- AJUBA (ajuba LIM protein)
- AKAP12 (A-kinase anchoring protein 12)
- ALDH1L2 (aldehyde dehydrogenase 1 family member L2)
- AMD1 (adenosylmethionine decarboxylase 1)
- ANKRD10 (ankyrin repeat domain 10)
- ANKRD36 (ankyrin repeat domain 36)
- ARHGEF6 (Rac/Cdc42 guanine nucleotide exchange factor 6)
- ARL4A (ARF like GTPase 4A)
- ATF6B (activating transcription factor 6 beta)
- ATMIN (ATM interactor)
- AXL (AXL receptor tyrosine kinase)
- AZIN1 (antizyme inhibitor 1)
- CCDC170 (coiled-coil domain containing 170)
- CCNI (cyclin I)
- CDKN3 (cyclin dependent kinase inhibitor 3)
- CDR2 (cerebellar degeneration related protein 2)
- CDT1 (chromatin licensing and DNA replication factor 1)
- CEBPB (CCAAT enhancer binding protein beta)
- CHAC1 (ChaC glutathione specific gamma-glutamylcyclotransferase 1)
- CHN1 (chimerin 1)
- CNTROB (centrobin, centriole duplication and spindle assembly protein)
- CRPPA (CDP-L-ribitol pyrophosphorylase A)
- DCDC1 (doublecortin domain containing 1)
- EGR1 (early growth response 1)
- ENPP5 (ectonucleotide pyrophosphatase/phosphodiesterase family member 5)
- EREG (epiregulin)
- ERMARD (ER membrane associated RNA degradation)
- FANCF (FA complementation group F)
- FBXO10 (F-box protein 10)
- FDXACB1 (ferredoxin-fold anticodon binding domain containing 1)
- FGB (fibrinogen beta chain)
- FZD2 (frizzled class receptor 2)
- FZR1 (fizzy and cell division cycle 20 related 1)
- G2E3 (G2/M-phase specific E3 ubiquitin protein ligase)
- GABPB2 (GA binding protein transcription factor subunit beta 2)
- GLT8D1 (glycosyltransferase 8 domain containing 1)
- GNL2 (G protein nucleolar 2)
- GNL3L (G protein nucleolar 3 like)
- GPBP1 (GC-rich promoter binding protein 1)
- GPSM2 (G protein signaling modulator 2)
- H1-2 (H1.2 linker histone, cluster member)
- H1-3 (H1.3 linker histone, cluster member)
- H1-4 (H1.4 linker histone, cluster member)
- H1-5 (H1.5 linker histone, cluster member)
- H3C1 (H3 clustered histone 1)
- HEMK2 (HemK methyltransferase 2, ETF1 glutamine and histone H4 lysine)
- HMG20B (high mobility group 20B)
- HMGCR (3-hydroxy-3-methylglutaryl-CoA reductase)
- HNRNPA1 (heterogeneous nuclear ribonucleoprotein A1)
- IFRD1 (interferon related developmental regulator 1)
- IKZF5 (IKAROS family zinc finger 5)
- JADE1 (jade family PHD finger 1)
- JPT1 (Jupiter microtubule associated homolog 1)
- JRKL (JRK like)
- KLF10 (KLF transcription factor 10)
- KMT5A (lysine methyltransferase 5A)
- LPIN1 (lipin 1)
- MAGED1 (MAGE family member D1)
- MAP1LC3B2 (microtubule associated protein 1 light chain 3 beta 2)
- MARK2 (microtubule affinity regulating kinase 2)
- MARVELD3 (MARVEL domain containing 3)
- MDC1 (mediator of DNA damage checkpoint 1)
- MDM4 (MDM4 regulator of p53)
- MID1IP1 (MID1 interacting protein 1)
- MIDN (midnolin)
- MT2A (metallothionein 2A)
- MYZAP (myocardial zonula adherens protein)
- N4BP2L2 (NEDD4 binding protein 2 like 2)
- NABP1 (nucleic acid binding protein 1)
- NDFIP2 (Nedd4 family interacting protein 2)
- NDST2 (N-deacetylase and N-sulfotransferase 2)
- NECTIN3 (nectin cell adhesion molecule 3)
- NEO1 (neogenin 1)
- NKAPD1 (NKAP domain containing 1)
- NOL3 (nucleolar protein 3)
- NOP53 (NOP53 ribosome biogenesis factor)
- ODC1 (ornithine decarboxylase 1)
- ORC1 (origin recognition complex subunit 1)
- PAH (phenylalanine hydroxylase)
- PARPBP (PARP1 binding protein)
- PHF19 (PHD finger protein 19)
- PIGW (phosphatidylinositol glycan anchor biosynthesis class W)
- PIP (prolactin induced protein)
- PJA2 (praja ring finger ubiquitin ligase 2)
- POLE4 (DNA polymerase epsilon 4, accessory subunit)
- POLR2M (RNA polymerase II subunit M)
- PPP1R15B (protein phosphatase 1 regulatory subunit 15B)
- PRDM4 (PR/SET domain 4)
- PSRC1 (proline and serine rich coiled-coil 1)
- PTBP1 (polypyrimidine tract binding protein 1)
- RASSF1 (Ras association domain family member 1)
- RBIS (ribosomal biogenesis factor)
- REV1 (REV1 DNA directed polymerase)
- RFFL (ring finger and FYVE like domain containing E3 ubiquitin protein ligase)
- RNF115 (ring finger protein 115)
- RNF6 (ring finger protein 6)
- SEMA3A (semaphorin 3A)
- SET (SET nuclear proto-oncogene)
- SHANK3 (SH3 and multiple ankyrin repeat domains 3)
- SHC4 (SHC adaptor protein 4)
- SLC19A2 (solute carrier family 19 member 2)
- SLC38A2 (solute carrier family 38 member 2)
- SLC3A2 (solute carrier family 3 member 2)
- SLC41A3 (solute carrier family 41 member 3)
- SLC5A6 (solute carrier family 5 member 6)
- SLC6A9 (solute carrier family 6 member 9)
- SLC7A11 (solute carrier family 7 member 11)
- SLC7A5 (solute carrier family 7 member 5)
- SMAD3 (SMAD family member 3)
- SMARCAL1 (SNF2 related chromatin remodeling annealing helicase 1)
- SOX12 (SRY-box transcription factor 12)
- SQSTM1 (sequestosome 1)
- SREBF1 (sterol regulatory element binding transcription factor 1)
- STC2 (stanniocalcin 2)
- SUN2 (Sad1 and UNC84 domain containing 2)
- TMEM106C (transmembrane protein 106C)
- TMEM131L (transmembrane 131 like)
- TNFRSF12A (TNF receptor superfamily member 12A)
- TNFRSF21 (TNF receptor superfamily member 21)
- TRAM2 (translocation associated membrane protein 2)
- UPP1 (uridine phosphorylase 1)
- USP22 (ubiquitin specific peptidase 22)
- USP53 (ubiquitin specific peptidase 53)
- VIM (vimentin)
- ZBED4 (zinc finger BED-type containing 4)
- ZFP90 (ZFP90 zinc finger protein)
- ZNF12 (zinc finger protein 12)
- ZNF281 (zinc finger protein 281)
- ZNF33A (zinc finger protein 33A)
- ZNF34 (zinc finger protein 34)
- ZNF417 (zinc finger protein 417)
- ZNF460 (zinc finger protein 460)
- ZNF485 (zinc finger protein 485)
- ZNF557 (zinc finger protein 557)
- ZNF587B (zinc finger protein 587B)
- ZNF627 (zinc finger protein 627)
- ZNF721 (zinc finger protein 721)
- ZSCAN31 (zinc finger and SCAN domain containing 31)
- ZUP1 (zinc finger containing ubiquitin peptidase 1)
